SPRED2
Homo sapiens, Harmonizome dataset LINCS L1000 CMAP CRISPR Knockout Consensus Signatures

sprouty-related, EVH1 domain containing 2. SPRED2 is a member of the Sprouty (see SPRY1; MIM 602465)/SPRED family of proteins that regulate growth factor-induced activation of the MAP kinase cascade (see MAPK1; MIM 176948) (Nonami et al., 2004 [PubMed 15465815]).[supplied by OMIM, Mar 2008] (NCBI Entrez Gene Database, 200734)

Link: https://ncbi.nlm.nih.gov/gene/200734
Set type: gene perturbation
Association: gene-gene associations by differential expression of gene A following perturbation of gene B
Measurement: gene expression by L1000 assay

Increased expression (250):
HSPA1A, LTF, S100A9, KRT14, BAMBI, TPBG, DSP, S100A7, S100A8, PERP, G0S2, CRYAB, LCN2, TUBB6, ZNF395, ADM, GOLT1B, GADD45A, AMDHD2, EGR1, SOCS2, CAV2, TWIST1, TUBB2A, CLEC2B,
SERPINB8, TIMP2, HMOX1, ATF3, THBS4, IER5, ANXA1, TFRC, HP, SAT1, YBX3, PLK2, KRT7, ALDH1A3, AREG, RRAGD, EMP1, KRT5, EXT1, THBS2, S100A10, POLR2D, FABP4, MMP9, HSPA6,
CNOT4, INHBA, FOXC1, PTN, S100A11, CXCL8, VTCN1, ID3, DEFA4, LYN, CCNA2, AZGP1, CA2, DKK1, GPRC5A, ANXA3, TRIP6, CLC, CAV1, SCD5, VAMP8, KYNU, SLC75A1, OPHN1, SLC38A1,
SYNE3, SMAD3, COL15A1, SOX9, RDX, KLK11, UCP2, CTSZ, DYNLL1, S100A12, PRG2, ARPP19, BEX4, HSPB8, BTG1, KLF6, PLIN2, MCL1, ELL2, MDFIC, RND3, SLIT2, SPON2, SCGB2A2, CEBPB,
COLEC12, IRS1, ENC1, KRT17, PIP, RGS2, SERPINB2, FOXD1, SCGB1D2, ELANE, MGLL, PFKFB3, TNFAIP8, BAG3, NAMPT, APOLD1, PXDC1, AEBP1, PSMF1, FNDC3B, KLK10, CYB5A, CTSK, ZNF706, ID4,
GLRX2, AZIN1, PGGHG, PLIN1, WWC1, FGF13, TACSTD2, ETS1, CAPN2, ATP6V1C1, SNAI2, PMAIP1, TAF9, RGCC, ANGPTL4, REEP5, UPP1, PLAAT3, FADS3, CST1, KRT15, LYPD1, RHOD, MYO1B, DDX10,
RRAGC, KLHL24, TMPRSS4, POSTN, CTSG, ARHGAP29, AP3S1, MARCHF6, CRISP3, TFPI2, IFRD2, SGCE, KRT19, REXO2, GULP1, ICAM1, STC2, LINC00623, MBD2, DR1, PLOD3, EGR3, TCN1, CEL, CKS2,
BICC1, BIK, SPATS2L, PLPPR4, APOD, TP53BP2, PRTN3, KLK5, RFTN1, NEAT1, PDCD4, EREG, SLC4A4, TRIB3, TAGLN, TAGLN2, ITGAM, CHAC1, MTF2, FOXF2, STOM, CCN3, CSTA, FHL1, MYOF,
DNAJC6, MCUR1, TBC1D31, HSPB1, AMOTL2, GRAMD2B, ZNF586, RAB9A, SWAP70, CTSD, C5AR1, HEY1, CTNND2, CEACAM8, FGB, ATP1A2, TXN, SMYD2, HES1, ASPN, MME, INPP4B, RND1, SYNM, C21orf91,
PDGFRB, OLFML2B, LY6D, TCIRG1, ARG1, WDR26, GUK1, KRT23, ADAMTS5, SLPI, FHL2, FMOD, IRF1, HMGA1, SIL1, PPL, ADIPOQ, LYPLA1, UBR5, GPATCH2, RALA, OPN3, PILRB, SULF1, PITX1

Decreased expression (250):
CEACAM5, PRUNE2, CHEK2, BCHE, ALDH1A2, LGR5, EPHB2, AKR7A2, DLK1, PCP4, AKAP7, GRIA2, ESR1, WT1, TMT1A, CHGB, ZDHHC6, GALNT12, CPVL, RARRES1, FXYD6, SORD, HBB, NTS, GNAS,
RPS4Y1, BTBD3, CEACAM6, KCNK3, RDH11, PDHX, DACH1, GPX2, ARHGEF40, SEC23A, PDGFC, ST6GALNAC2, SKIC8, AGTR1, ARG2, TSPAN7, TFF3, PTK2, SCAND1, PSIP1, DDHD2, MB, PCYOX1L, SH3YL1, CDH1,
RAB11A, MAN1C1, PACSIN2, EMX2, ST13, LMO2, SUB1, GPX1, IL33, NDRG3, SORL1, ERLIN2, ANG, CLCN3, BNIP3L, SMARCA1, USP7, GSTA4, TIMM22, TSPYL4, CPS1, CALML4, RET, PRAME, GIPC2,
NETO2, CNPY3, CXCL13, CPB1, DES, UGT2B17, SGK1, CYFIP1, TCEAL1, IMPA2, MOAP1, LXN, EPHX2, PCGF2, ZNF274, ITPRID2, UNC13B, ADAMDEC1, RNF144A, CEBPA, TBC1D4, TLE4, GATA2, HAUS4, TMEM158,
PHACTR2, ALDH9A1, PLD3, CHKB, CD2, UQCR10, ARFGAP3, TAL1, NELL2, HNRNPA3, NDUFB1, NBL1, FABP1, TMEM255A, GNAQ, ARID4A, RALGAPA1, UBR7, GANAB, LRIG1, ST3GAL6, ASB13, PCCA, ATP8A1, FUCA1,
NR3C2, SELENOP, MSLN, ADO, DEFA5, APPBP2, LANCL1, TIA1, SPINT2, GARS1, ITK, KDM5D, KCNE4, CYP2B6, PIP5K1B, LY86, TSPAN13, CREG1, TRAPPC3, INSIG1, ASF1A, CERS6, SUCO, TIMELESS, MAP7,
HGSNAT, AKR7A3, CBR4, PRKACB, EIF1AY, KDELR2, P3H4, KIF5C, SYNE2, PRKCA, HS2ST1, XYLT1, LGR4, TNNT1, TGM2, GET1, PAN2, FXYD3, SLC47A1, NEFH, NIPSNAP1, RPN2, LY75, DDX3Y, OLFM1,
TOB1, PYCR1, COQ2, HMG20B, JAM3, MTMR11, EIF4E, OCRL, HMGCR, ZNF185, GREB1, SUCLG2, CDC42EP3, MMP10, DCHS1, GLUD1, GAPDH, VSNL1, TADA2A, ACAT2, DCK, BAZ2B, PBX1, PAK1, PBLD,
ATP2A2, CD1D, KDM1A, SMARCA2, DNMT3A, DNASE1L3, GOT2, FADS1, CACNA2D2, NAP1L1, CASC3, SMTN, ENO2, RESF1, UGT2B15, MEOX2, KLRB1, DIRAS3, PDE10A, CDCA4, PLN, ZNF518A, NIPSNAP2, ALDOC, RAB22A,
GSAP, C3, ABLIM1, GZMK, MSH6, PSD3, USO1, ILK, NCAPH, IDH1, PCSK1, OSTM1, SLC27A2, GNAO1, MMRN1, NT5DC2, HDAC4, TUBA1A, DCPH1, TBX3, GNA14, PPM1H, GSS, MSRB2, PGM1
